# BRD-K14109347_LY2603618_MCF7_24_h_1.11_um

Organism: Homo sapiens
Source: Harmonizome dataset LINCS L1000 CMAP Signatures of Differentially Expressed Genes for Small Molecules
Set type: small molecule perturbation
Association: gene-small molecule associations by differential expression of gene following small molecule perturbation
Measurement: gene expression by L1000 assay

Increased expression (31):
ABCG1, ADA, ALDH1A3, AMIGO2, AREG, BASP1, BHLHE40, BTG2, CDKN1A, CYFIP2, DDB2, DDX3Y, FDXR, FOSL1, H1-2, H2BC21, IER5, IRS1, KDM5D, MAFF, MAN1A1, MMP1, NPY1R, PRKCB, PTP4A1,
RAMP1, RGS5, RPS4Y1, TMEM47, TSPAN8, ZMAT3

Decreased expression (46):
1060P11.3, AKR1C1, AKR1C2, ATAD2, ATG3, CASP1, CCL20, CCNE2, CDC6, CDK1, CDK2, CENPU, CHEK1, CHI3L1, COL5A2, CSTA, DTL, ECT2, EFEMP1, ELF3, FBXO5, FGFR3, GINS2, IGKC, IGL,
KIF23, KRT15, LAMC1, LPAR6, MYBPC1, NCK1, PBK, PDZK1IP1, PLPP3, POLE2, PSIP1, RAD51AP1, RFC3, RRM2, SHCBP1, SOX9, STC2, TMPO, TNS3, VCAN, XIST
